BC-56-WO88_0.01uM
Homo sapiens, Harmonizome dataset NIBR DRUG-seq U2OS MoA Box Gene Expression Profiles

Dose=0.01uM, (E)-3-(2-(6-methylpyridin-2-yl)ethynyl)cyclohex-2-enone O-methyl oxime, mgluR5 Antagonists targeting GRM5 (Novartis, 11481862)

Link: https://pubchem.ncbi.nlm.nih.gov/compound/11481862
Set type: drug perturbation
Association: gene-drug perturbation associations by differential expression of gene following drug perturbation
Measurement: gene expression by RNA-seq

Increased expression (12):
- NCAPD2 (non-SMC condensin I complex subunit D2)
- PKIG (cAMP-dependent protein kinase inhibitor gamma)
- APRT (adenine phosphoribosyltransferase)
- RHOG (ras homolog family member G)
- RPS27L (ribosomal protein S27 like)
- TUBB (tubulin beta class I)
- GNL1 (G protein nucleolar 1)
- LEAP2 (liver enriched antimicrobial peptide 2)
- CDC20 (cell division cycle 20)
- RNF181 (ring finger protein 181)
- ERH (ERH mRNA splicing and mitosis factor)
- HMGXB4 (HMG-box containing 4)

Decreased expression (7):
B2M, RPL9, RPS12, RSL24D1, SHFL, NME1-NME2, RPS11
